Gene list: PLIN3
Species: Homo sapiens
Database: Harmonizome dataset CM4AI KOLF21J CRISPRi Gene Perturbation Atlas
Description: perilipin 3. Mannose 6-phophate receptors (MPRs) deliver lysosomal hydrolase from the Golgi to endosomes and then return to the Golgi complex. The protein encoded by this gene interacts with the cytoplasmic domains of both cation-independent and cation-dependent MPRs, and is required for endosome-to-Golgi transport. This protein also binds directly to the GTPase RAB9 (RAB9A), a member of the RAS oncogene family. The interaction with RAB9 has been shown to increase the affinity of this protein for its cargo. Multiple transcript variants encoding different isoforms have been found for this gene.[provided by RefSeq, Aug 2009] (NCBI Entrez Gene Database, 10226)
Set type: gene perturbation
Association: gene-gene perturbation associations by differential expression of gene A following perturbation of gene B
Measurement: gene expression by RNA-seq

Increased expression (198):
TGM7, ZNF560, KCNJ9, KCNJ1, PAX2, SULT1A4, OLFM4, ASPA, GPR22, ADTRP, RRAD, OR1I1, COLEC10, ADGRE1, SERPINA11, TNNI2, KRT23, GRXCR2, TNFSF15, ADAD2, HCRTR2, FAM9B, BTBD16, PITX2, MRGPRX3,
AMPD1, MNX1, MAGEC3, IFITM10, CYP7A1, MRC1, CYP4F12, PTGER2, GNAT1, MS4A15, RGPD3, ANKK1, ADAT3, LONRF3, FAM180A, PLEK, WAPL, SLC7A13, ZG16, PDS5B, STX11, CEACAM5, SLC2A2, ADRB1, CCDC187,
SOFU1, CATSPERT, CSNK2A2IP, DRC5, OR56B2, THSD8, STPG3, MAJIN, CBY2, HSPA6, OR52E4, C4orf17, DMP1, RBBP4, CD300LG, FABP9, TMEM212, CST11, INHBB, TRIM61, NXPE4, KL, MRC2, CSAG3, BEST3,
LRRC72, TARM1, IL1R1, CCDC91, COXFA4L3, FOXS1, VWA3B, PRR23B, DRD5, MAB21L1, MAB21L3, SPATA4, CALHM3, WFDC1, SLC32A1, SLC7A9, KLF2, UGT2B15, DHDDS, ACCSL, CNTF, HAMP, ISLR, P2RX6, AQP6,
MEIS1, OPTC, TSPAN19, RD3L, CTSS, ZIM2, SCNN1B, CLEC9A, AMN, ITGB2, IL9R, KCNV1, C8G, ITGA8, UTS2R, FAM135B, PALMD, GPR50, KCNJ15, KIF4B, MAGEA9B, SLC51B, CD8A, TRPM2, TBC1D28,
GLT6D1, WDFY4, MMP1, C9orf57, RORA, INVS, HTR4, ERMN, CPO, LRRC31, HS3ST6, TSPAN32, ABCC11, RIPPLY2, CXCR5, BARX1, HSD11B1, CASKIN2, EFHD1, ECPAS, MRAP2, LRRC37A2, MED24, NCBP2AS2, SPAM1,
TNRC6A, C11orf68, B4GALNT3, CPLX2, C5orf24, STARD6, POU2AF1, MSH2, RMDN3, AP2M1, CKMT2, TTC16, ANK1, KIN, TFB2M, REST, KCNJ2, MBNL1, QRSL1, GAL3ST4, ZNF845, PDE8A, FANK1, SLC16A6, BRD3OS,
EI24, SENP2, EID2, TIMM9, STC1, SNAPC5, SRR, ICAM5, SEMG1, ZNF233, ZNF451, MEX3A, RAD52, MMP17, AFAP1L2, B4GALT6, SLC2A3, RNF44, TRIM47, SMYD5, SHLD2, PHF7, KLHL24

Decreased expression (102):
- DCTN3 (dynactin subunit 3)
- CA14 (carbonic anhydrase 14)
- PPHLN1 (periphilin 1)
- TEX11 (testis expressed 11)
- ZNF804B (zinc finger protein 804B)
- HIGD1B (HIG1 hypoxia inducible domain family member 1B)
- RP9 (RP9 pre-mRNA splicing factor)
- DNAJB7 (DnaJ heat shock protein family (Hsp40) member B7)
- PRSS50 (serine protease 50)
- NTN5 (netrin 5)
- CXCL1 (C-X-C motif chemokine ligand 1)
- ZNF519 (zinc finger protein 519)
- CENPX (centromere protein X)
- TNPO2 (transportin 2)
- LRATD1 (LRAT domain containing 1)
- KALRN (kalirin RhoGEF kinase)
- ADGRD2 (adhesion G protein-coupled receptor D2)
- PLIN3 (perilipin 3)
- FRMD1 (FERM domain containing 1)
- TCTN3 (tectonic family member 3)
- IGSF10 (immunoglobulin superfamily member 10)
- TMEM203 (transmembrane protein 203)
- RANBP3 (RAN binding protein 3)
- HEATR9 (HEAT repeat containing 9)
- CYP26B1 (cytochrome P450 family 26 subfamily B member 1)
- IRGM (immunity related GTPase M)
- PRRT4 (proline rich transmembrane protein 4)
- FIBIN (fin bud initiation factor homolog)
- TMPPE (transmembrane protein with metallophosphoesterase domain)
- C9orf152 (chromosome 9 open reading frame 152)
- NMUR2 (neuromedin U receptor 2)
- ACY3 (aminoacylase 3)
- HK3 (hexokinase 3)
- NHLRC4 (NHL repeat containing 4)
- CD79A (CD79a molecule)
- TUBA3D (tubulin alpha 3d)
- LRRC56 (leucine rich repeat containing 56)
- ACTL10 (actin like 10)
- PRH2 (proline rich protein HaeIII subfamily 2)
- ARGFX (arginine-fifty homeobox)
- GTF3C6 (general transcription factor IIIC subunit 6)
- KLHL1 (kelch like family member 1)
- H2AC25 (H2A clustered histone 25)
- PLA2G2C (phospholipase A2 group IIC)
- ZNF20 (zinc finger protein 20)
- ZHX2 (zinc fingers and homeoboxes 2)
- SLC29A2 (solute carrier family 29 member 2)
- ARRDC1 (arrestin domain containing 1)
- CALD1 (caldesmon 1)
- TRMT10B (tRNA methyltransferase 10B)
- ANKRD36C (ankyrin repeat domain 36C)
- GPX1 (glutathione peroxidase 1)
- STXBP3 (syntaxin binding protein 3)
- PON3 (paraoxonase 3)
- TRNP1 (TMF1 regulated nuclear protein 1)
- ZFPM1 (zinc finger protein, FOG family member 1)
- NR1I2 (nuclear receptor subfamily 1 group I member 2)
- DYDC1 (DPY30 domain containing 1)
- HPX (hemopexin)
- PLEKHN1 (pleckstrin homology domain containing N1)
- RHPN1 (rhophilin Rho GTPase binding protein 1)
- PSMD4 (proteasome 26S subunit ubiquitin receptor, non-ATPase 4)
- PLEKHD1 (pleckstrin homology and coiled-coil domain containing D1)
- NCOA6 (nuclear receptor coactivator 6)
- DRAM2 (DNA damage regulated autophagy modulator 2)
- CENPK (centromere protein K)
- MFAP2 (microfibril associated protein 2)
- KCNH7 (potassium voltage-gated channel subfamily H member 7)
- AKIRIN1 (akirin 1)
- VPS29 (VPS29 retromer complex component)
- PHTF2 (putative homeodomain transcription factor 2)
- PLAC1 (placenta associated 1)
- NFKBIA (NFKB inhibitor alpha)
- TUBG1 (tubulin gamma 1)
- IGFBP6 (insulin like growth factor binding protein 6)
- ZNRF3 (zinc and ring finger 3)
- CHRDL1 (chordin like 1)
- OAS3 (2'-5'-oligoadenylate synthetase 3)
- KLF1 (KLF transcription factor 1)
- EVI2A (ecotropic viral integration site 2A)
- NPPC (natriuretic peptide C)
- ZBTB45 (zinc finger and BTB domain containing 45)
- HDIP1 (HDAC and MIER1 interacting protein 1)
- GNAI3 (G protein subunit alpha i3)
- VPS16 (VPS16 core subunit of CORVET and HOPS complexes)
- SLCO4C1 (solute carrier organic anion transporter family member 4C1)
- NPW (neuropeptide W)
- TMEM43 (transmembrane protein 43)
- ETF1 (eukaryotic translation termination factor 1)
- DUSP22 (dual specificity phosphatase 22)
- ENPP1 (ectonucleotide pyrophosphatase/phosphodiesterase 1)
- TUBB2B (tubulin beta 2B class IIb)
- GFRA1 (GDNF family receptor alpha 1)
- ZIC5 (Zic family zinc finger 5)
- ERCC1 (ERCC excision repair 1, endonuclease non-catalytic subunit)
- TEX30 (testis expressed 30)
- PLA2G4B (phospholipase A2 group IVB)
- XPO4 (exportin 4)
- NOS2 (nitric oxide synthase 2)
- SYNPO (synaptopodin)
- DHX30 (DExH-box helicase 30)
- ZNF514 (zinc finger protein 514)
